Modules of co-essential genes from genome-wide CRISPR screens of cancer cell lines (Wainberg and others, 2021)
Organism: Homo sapiens

Module 760 (enriched for lamellipodium membrane): CCDC173, CYP39A1, DPP4, KYNU, MCM3, ZNF254
Module 761 (enriched for regulation of vasoconstriction): ACP5, ADAMTS10, AKAP8, ANKLE1, C19orf44, C19orf80, CALR, CC2D1A, CCDC105, CD97, CIB3, CLEC17A, CNN1, CYP4F11, CYP4F12, CYP4F2, CYP4F22, DAND5, DNASE2, ELAVL3, EMR3, EPS15L1, FBXW9, GCDH, IL27RA, KLF1, LPPR2, LYL1, MAN2B1, MAST1, NOTCH3, NWD1, OR10H1, OR10H2, OR10H5, OR7A5, OR7C1, OR7C2, PDE4A, PGLYRP2, PLVAP, PRDX2, RAB3D, RAD23A, RASAL3, RFX1, RGL3, RTBDN, SLC25A42, STX10, SYCE2, TMEM205, TMEM38A, TNPO2, TSPAN16, UNC13A, WDR83OS, ZNF136, ZNF433, ZNF441, ZNF443, ZNF490, ZNF564, ZNF625, ZNF69, ZNF878, ZSWIM4
Module 762 (enriched for positive regulation of interleukin-8 production): CYP4V2, DCHS2, F11, FAM149A, FAM218A, MTNR1A, NPY1R, PDLIM3, SFRP2, SORBS2, TLR2, TLR3, TMEM154, TRIML2
Module 763 (enriched for lamellipodium membrane): CD44, CYSLTR2, DLG5, PKN2, THEMIS2, TMEM52
Module 764 (enriched for Golgi to plasma membrane transport): ARFGEF2, COL5A2, CRISP3, CYSTM1, LRTOMT, NDFIP1
Module 765 (enriched for dynein light chain binding): CYTIP, DNHD1, FTMT, OR5H2, STK3
Module 766: C14orf93, DACT2, DCAF4, KIF1B, NFATC1, PEMT, XPC
Module 767 (enriched for cytosolic large ribosomal subunit): BUB3, C1orf109, CDK7, CIRH1A, DAD1, DBR1, DHX33, DPAGT1, EIF6, FARSB, FAU, HSPE1, POP5, RAN, RPL11, RPL12, RPL17, RPL23, RPL37, RPL4, RPL9, RPLP0, RPLP2, RPS13, SNRPB, SPATA5L1, TRMT112
Module 768 (enriched for inorganic anion transport): C11orf84, CHRM1, DAK, FADS1, FKBP2, HRASLS5, LRRC10B, MACROD1, METTL12, MS4A15, MS4A4A, MS4A6A, MS4A8, MYRF, NRXN2, NUDT22, PGA3, PLA2G16, PPP1R32, RARRES3, RASGRP2, SCGB1D1, SCGB2A1, SCGB2A2, SLC22A10, SLC22A25, SLC22A6, SLC22A8, SLC22A9, SNX15, SYT7, TMEM109
Module 769: AP5S1, CELA2A, DAOA, INSIG1, OR2T33
Module 770: ACTBL2, DAW1, DNER, ELOVL4, KLHDC1, TAC4
Module 771 (enriched for regulation of signal transduction by p53 class mediator): AURKA, DSN1, EIF2S2, RBM39, RPN2, TOP1, TP53RK, TPX2, TTI1, ZNF335
Module 772 (enriched for M band): CADM2, CCDC66, CGGBP1, CISH, DAZL, DNAH12, EIF4E3, EOGT, EPHA3, FOXP1, FRMD4B, GLYCTK, GPR27, GXYLT2, HTR1F, IQCF1, ITIH3, KCTD6, KLHDC8B, LMOD3, LSMEM2, NT5DC2, POU1F1, ROBO1, SNTN, SYNPR, TMF1, TNNC1, VGLL3, ZNF654
Module 773: C1orf74, D2HGDH, DBNDD2, EHHADH, OR5B17, ZNF770
Module 774: DBT, DCAF13, DNAJC15, LRRC41, MIXL1, PHLDA3, ZNF304
Module 775: ALDH8A1, ARHGAP18, ARMC2, CLVS2, DCBLD1, ENPP1, ENPP3, FAM26D, IFNGR1, KIAA1919, METTL24, MOXD1, MTFR2, NKAIN2, OLIG3, OR2A4, PDE7B, PHACTR2, POPDC3, PRSS35, SAMD3, SCML4, SLC22A16, SLC35F1, SOGA3, STX11, TAAR2, TAAR6, TCF21, TPD52L1, TRAPPC3L, TULP4, VNN1, WISP3, ZDHHC14, ZUFSP
Module 776 (enriched for olfactory receptor activity): DCDC1, OR10G4, OR10G7, OR10G9, OR8D4, SNX19
Module 777 (enriched for hippocampus development): CRYAA, DCLK2, GPM6A, PTPRS, RC3H1, SP100, TMC2
Module 778 (enriched for embryonic skeletal system morphogenesis): ALX1, DCN, FBXW8, LRRIQ1, LUM, MYF5, NAV3, SYT1
Module 779 (enriched for RNA phosphodiester bond hydrolysis, exonucleolytic): BTG1, CNOT2, DCP2, DDX6, DIS3L2, EDC3, EDC4, EIF4ENIF1, LSM14A, PNRC2, XRN1
Module 780 (enriched for 7-methylguanosine mRNA capping): CD3EAP, CLASRP, ERCC2, EXOSC5, FBL, GEMIN7, HNRNPL, LENG1, NUP62, PAF1, PNKP, POLR2I, PSMC4, PSMD8, RBM42, RPS16, RPS19, RUVBL2, SAE1, SNRNP70, SNRPD2, SUPT5H, SYMPK, TBCB, UBA2, URI1
Module 781: ADRB3, C1orf229, CREB3L4, DDAH1, ERCC6L2, FOPNL, MR1
Module 782: ALDH6A1, DDAH2, GPATCH2L, HIST1H3E, HMOX1, MTCL1, RBX1
Module 783: CD37, CD84, CNOT6, DDIT4L, FLT3LG, TOMM40
Module 784 (enriched for proteasome core complex): ABCE1, ALG11, CCT3, COPB2, CPSF3L, CSE1L, DDX54, DHDDS, EIF2S1, EIF3I, ETF1, HNRNPK, NARS, NEDD8, NHP2L1, NUTF2, PHF5A, POLE, POLR2E, PSMA1, PSMA2, PSMA5, PSMA6, PSMC1, RCC1, SEC13, SF1, SMU1, SNRPD1, SNRPF, SNRPG, SRP54, TRAPPC3, U2AF1, UBTF, VCP, YARS
Module 785 (enriched for ribosomal large subunit assembly): ALG14, BCAS2, CDC7, DDX20, DNTTIP2, GTF2B, HEATR3, PSMA5, RABGGTB, RNPC3, RPAP2, RPF1, RPF2, RPL5, WDR3, ZNHIT6
Module 786 (enriched for cholesterol efflux): ABCG4, ACAD8, ADAMTS15, ADAMTS8, APLP2, APOA1, ARHGAP32, ATE1, C11orf45, CCDC153, DDX25, DSCAML1, GLB1L3, GRIK4, IGSF9B, KCNJ1, MFRP, OR10G9, OR6X1, PANX3, SNX19, SPATA19, THYN1, TMEM136, TRIM29
Module 787 (enriched for mitotic spindle pole): ATP5E, AURKA, CSTF1, DDX27, DIDO1, DSN1, PSMA7, RAE1, RPN2, RPS21, RTFDC1, TP53RK, TTI1, ZNF335
Module 788 (enriched for regulation of transcription from RNA polymerase II promoter in response to hypoxia): CUL2, DDX41, EGLN1, GNB2L1, TCEB1, TCEB2, UXS1, VHL
Module 789: CCDC74B, CD244, CHD2, DDX42, KCNK6, MAP1LC3C, MFGE8, OR10Z1, SLC36A1, SPRR4, TMEM182, TRAM2, TTC30A
Module 790 (enriched for tRNA processing): C1orf109, CIRH1A, DDX51, DDX55, DHX33, MYBBP1A, NOC4L, NOL9, NOP10, PAK1IP1, PELP1, POP5, RPP14, RPP21, RPP30, RPP40, SHQ1, SPATA5L1, TIMM10, TRMT112, URB1, WDR18
Module 791 (enriched for small-subunit processome): AATF, ATAD5, CDC6, CWC25, DDX52, DHX8, ERAL1, NLE1, NSRP1, PSMB3, PSMD11, PSMD3, RPL19, RPL23, SUPT6H, TEFM, UTP18, UTP6, ZNF207, ZNF830
Module 792 (enriched for male meiosis I): CYSLTR2, DDX60L, PRSS12, RAD51C, ZNF728
Module 793 (enriched for negative regulation of inflammatory response): CLDN16, DEF6, IL2RA, IQCG, KLHL8, LEPREL1, MFI2, PTPN2, SIDT1
Module 794: CCNT2, CSTF2T, DEFA6, DNAJC27, FOXQ1, PGAP3, TMUB2
Module 795 (enriched for collagen catabolic process): ANGPTL5, DEFB112, EOGT, GPR87, MMP13, MMP7, ZNF669
Module 796 (enriched for negative regulation of cell differentiation): ALDH4A1, C1QB, CDA, CLCN6, CLCNKA, CYP4Z1, ESPN, FAM131C, FAM76A, LOC391003, LZIC, MMP23B, MTFR1L, MUL1, NIPAL3, PLEKHG5, PRAMEF10, PRAMEF12, PRAMEF14, PRAMEF20, PRAMEF6, PRAMEF7, PRAMEF8, RSG1, TMEM82, WDTC1, WNT4
Module 797 (enriched for carbohydrate binding): ACTL8, C7orf57, CD34, DEGS2, IL2, SLC10A4, TSPYL4
Module 798: AUH, DENND6B, GADD45G, KIAA1958, MATN3, NUDT7, S1PR3, SHC3, SPATA31E1
Module 799 (enriched for skeletal muscle contraction): ADCK2, DENR, NTHL1, TNNT2, TSSK3, ZBTB7B
